# CPC006 HA1E 6H-quinine hemisulfate salt monohydrate-10.0

Organism: Homo sapiens
Source: Enrichr library LINCS L1000 Chem Pert
Set type: genes differentially expressed after treatment with a drug or compound
Resource: https://clue.io/

Up-regulated or higher (17):
- LHX1 (LIM homeobox 1)
- CEP97 (centrosomal protein 97)
- FN1 (fibronectin 1)
- DTL (denticleless E3 ubiquitin protein ligase adapter)
- ESR1 (estrogen receptor 1)
- ARHGAP12 (Rho GTPase activating protein 12)
- EPS8 (EGFR pathway substrate 8, signaling adaptor)
- ALDOB (aldolase, fructose-bisphosphate B)
- PTK2B (protein tyrosine kinase 2 beta)
- APOOL (apolipoprotein O like)
- ALDH3A2 (aldehyde dehydrogenase 3 family member A2)
- CALCRL (calcitonin receptor like receptor)
- CEP85 (centrosomal protein 85)
- ATP6V0E1 (ATPase H+ transporting V0 subunit e1)
- ESRRA (estrogen related receptor alpha)
- NPRL3 (NPR3 like, GATOR1 complex subunit)
- WASHC3 (WASH complex subunit 3)

Down-regulated or lower (8):
ID4, H2BC8, FUT1, ABCE1, NOX4, CALU, KIF5B, CLINT1
